Organism: Homo sapiens
Source: Enrichr library LINCS L1000 Chem Pert
Set type: genes differentially expressed after treatment with a drug or compound
Resource: https://clue.io/

Up-regulated or higher (116):
- CCDC59 (coiled-coil domain containing 59)
- TRAM2 (translocation associated membrane protein 2)
- TCF12 (transcription factor 12)
- PPP1CA (protein phosphatase 1 catalytic subunit alpha)
- CHD8 (chromodomain helicase DNA binding protein 8)
- ARHGAP19 (Rho GTPase activating protein 19)
- ATXN2L (ataxin 2 like)
- ANGPTL2 (angiopoietin like 2)
- FZD1 (frizzled class receptor 1)
- WASHC3 (WASH complex subunit 3)
- PRLR (prolactin receptor)
- FAM149B1 (family with sequence similarity 149 member B1)
- ZNF33B (zinc finger protein 33B)
- NALF1 (NALCN channel auxiliary factor 1)
- KDM3A (lysine demethylase 3A)
- NPAS2 (neuronal PAS domain protein 2)
- HDAC6 (histone deacetylase 6)
- ID4 (inhibitor of DNA binding 4)
- NUSAP1 (nucleolar and spindle associated protein 1)
- DYRK2 (dual specificity tyrosine phosphorylation regulated kinase 2)
- ASIC2 (acid sensing ion channel subunit 2)
- AMDHD2 (amidohydrolase domain containing 2)
- CD163 (CD163 molecule)
- CALU (calumenin)
- ATXN10 (ataxin 10)
- OTUB1 (OTU deubiquitinase, ubiquitin aldehyde binding 1)
- CKB (creatine kinase B)
- MARS1 (methionyl-tRNA synthetase 1)
- FRY (FRY microtubule binding protein)
- CA4 (carbonic anhydrase 4)
- XPNPEP1 (X-prolyl aminopeptidase 1)
- KIF15 (kinesin family member 15)
- TAF4 (TATA-box binding protein associated factor 4)
- MYOZ2 (myozenin 2)
- OGG1 (8-oxoguanine DNA glycosylase)
- C11orf71 (chromosome 11 open reading frame 71)
- OR10J1 (olfactory receptor family 10 subfamily J member 1)
- DKFZP434A062 (uncharacterized LOC26102)
- AURKA (aurora kinase A)
- CCND2 (cyclin D2)
- NOX4 (NADPH oxidase 4)
- SYK (spleen associated tyrosine kinase)
- PRAMEF11 (PRAME family member 11)
- C1QB (complement C1q B chain)
- RGL2 (ral guanine nucleotide dissociation stimulator like 2)
- ZRSR2 (zinc finger CCCH-type, RNA binding motif and serine/arginine rich 2)
- CCL17 (C-C motif chemokine ligand 17)
- LOX (lysyl oxidase)
- CACNG5 (calcium voltage-gated channel auxiliary subunit gamma 5)
- JPT2 (Jupiter microtubule associated homolog 2)
- C1QA (complement C1q A chain)
- PTGES (prostaglandin E synthase)
- CEP72 (centrosomal protein 72)
- ZNF16 (zinc finger protein 16)
- ZNF84 (zinc finger protein 84)
- CEP104 (centrosomal protein 104)
- JUN (Jun proto-oncogene, AP-1 transcription factor subunit)
- CAPN10 (calpain 10)
- PPIL2 (peptidylprolyl isomerase like 2)
- NR4A2 (nuclear receptor subfamily 4 group A member 2)
- PTMA (prothymosin alpha)
- ARHGAP33 (Rho GTPase activating protein 33)
- ZNF821 (zinc finger protein 821)
- ITGA2B (integrin subunit alpha 2b)
- ECH1 (enoyl-CoA hydratase 1)
- KCNQ2 (potassium voltage-gated channel subfamily Q member 2)
- HSPG2 (heparan sulfate proteoglycan 2)
- NRG1 (neuregulin 1)
- ATP2B1 (ATPase plasma membrane Ca2+ transporting 1)
- ATP6V0A1 (ATPase H+ transporting V0 subunit a1)
- NOS2 (nitric oxide synthase 2)
- ZP2 (zona pellucida glycoprotein 2)
- AKR1B1 (aldo-keto reductase family 1 member B)
- CD44 (CD44 molecule (IN blood group))
- HNF4G (hepatocyte nuclear factor 4 gamma)
- STUM (stum, mechanosensory transduction mediator homolog)
- HTR5A (5-hydroxytryptamine receptor 5A)
- GPR107 (G protein-coupled receptor 107)
- CA6 (carbonic anhydrase 6)
- ATXN1 (ataxin 1)
- ZNF83 (zinc finger protein 83)
- MIS18A (MIS18 kinetochore protein A)
- ATP11A (ATPase phospholipid transporting 11A)
- KCND2 (potassium voltage-gated channel subfamily D member 2)
- ITPR1 (inositol 1,4,5-trisphosphate receptor type 1)
- EN1 (engrailed homeobox 1)
- NABP1 (nucleic acid binding protein 1)
- MPP3 (MAGUK p55 scaffold protein 3)
- ZNF839 (zinc finger protein 839)
- TBC1D1 (TBC1 domain family member 1)
- ARHGAP35 (Rho GTPase activating protein 35)
- TG (thyroglobulin)
- SMYD3 (SET and MYND domain containing 3)
- HNRNPA3 (heterogeneous nuclear ribonucleoprotein A3)
- LMO4 (LIM domain only 4)
- DSN1 (DSN1 component of MIS12 kinetochore complex)
- PRCP (prolylcarboxypeptidase)
- HNRNPAB (heterogeneous nuclear ribonucleoprotein A/B)
- SLC26A1 (solute carrier family 26 member 1)
- CH25H (cholesterol 25-hydroxylase)
- IPO7 (importin 7)
- NPRL3 (NPR3 like, GATOR1 complex subunit)
- GRM5 (glutamate metabotropic receptor 5)
- IFNW1 (interferon omega 1)
- HUS1 (HUS1 checkpoint clamp component)
- HUNK (hormonally up-regulated Neu-associated kinase)
- RREB1 (ras responsive element binding protein 1)
- RNF19B (ring finger protein 19B)
- AKIRIN2-AS1
- ADCYAP1 (adenylate cyclase activating polypeptide 1)
- UTP14A (UTP14A small subunit processome component)
- ZNRF4 (zinc and ring finger 4)
- CNTNAP2 (contactin associated protein 2)
- TAF6 (TATA-box binding protein associated factor 6)
- ACLY (ATP citrate lyase)
- EPS8L1 (EPS8 signaling adaptor L1)

Down-regulated or lower (110):
- AASDHPPT (aminoadipate-semialdehyde dehydrogenase-phosphopantetheinyl transferase)
- ACAT1 (acetyl-CoA acetyltransferase 1)
- ACSL5 (acyl-CoA synthetase long chain family member 5)
- ACTL7A (actin like 7A)
- ADAM28 (ADAM metallopeptidase domain 28)
- ADAMTS2 (ADAM metallopeptidase with thrombospondin type 1 motif 2)
- AHNAK (AHNAK nucleoprotein)
- AKAP13 (A-kinase anchoring protein 13)
- ALDH6A1 (aldehyde dehydrogenase 6 family member A1)
- ALDOB (aldolase, fructose-bisphosphate B)
- AMT (aminomethyltransferase)
- AMZ2 (archaelysin family metallopeptidase 2)
- ANKRD12 (ankyrin repeat domain 12)
- APBB2 (amyloid beta precursor protein binding family B member 2)
- ATP2A3 (ATPase sarcoplasmic/endoplasmic reticulum Ca2+ transporting 3)
- ATRN (attractin)
- ATXN7L1 (ataxin 7 like 1)
- B3GALT1 (beta-1,3-galactosyltransferase 1)
- BABAM2 (BRISC and BRCA1 A complex member 2)
- BLOC1S1 (biogenesis of lysosomal organelles complex 1 subunit 1)
- C14orf93 (chromosome 14 open reading frame 93)
- CANT1 (calcium activated nucleotidase 1)
- CASKIN2 (CASK interacting protein 2)
- CASP3 (caspase 3)
- CCL18 (C-C motif chemokine ligand 18)
- CCL5 (C-C motif chemokine ligand 5)
- CD1B (CD1b molecule)
- CD24 (CD24 molecule)
- CD81 (CD81 molecule)
- CDC25B (cell division cycle 25B)
- CDH15 (cadherin 15)
- CEACAM5 (CEA cell adhesion molecule 5)
- CENPC (centromere protein C)
- CHD3 (chromodomain helicase DNA binding protein 3)
- CLN3 (CLN3 lysosomal/endosomal transmembrane protein, battenin)
- COASY (Coenzyme A synthase)
- COG7 (component of oligomeric golgi complex 7)
- COPB2 (coat protein complex I subunit beta 2)
- CPA4 (carboxypeptidase A4)
- CPOX (coproporphyrinogen oxidase)
- CYLD (CYLD lysine 63 deubiquitinase)
- DCP1A (decapping mRNA 1A)
- DCPS (decapping enzyme, scavenger)
- DCTN3 (dynactin subunit 3)
- DEPDC5 (DEP domain containing 5, GATOR1 subcomplex subunit)
- DLK2 (delta like non-canonical Notch ligand 2)
- DNAH17 (dynein axonemal heavy chain 17)
- DNAH3 (dynein axonemal heavy chain 3)
- DNAJC12 (DnaJ heat shock protein family (Hsp40) member C12)
- DNAJC4 (DnaJ heat shock protein family (Hsp40) member C4)
- DOCK6 (dedicator of cytokinesis 6)
- DSP (desmoplakin)
- DST (dystonin)
- DTNB (dystrobrevin beta)
- DYNLL1 (dynein light chain LC8-type 1)
- EGR1 (early growth response 1)
- EHD1 (EH domain containing 1)
- ELAVL4 (ELAV like RNA binding protein 4)
- ELK4 (ETS transcription factor ELK4)
- EML3 (EMAP like 3)
- EP300 (EP300 lysine acetyltransferase)
- EPS8L1 (EPS8 signaling adaptor L1)
- EVA1B (eva-1 homolog B)
- FAM163A (family with sequence similarity 163 member A)
- FAM174B (family with sequence similarity 174 member B)
- FGFR1 (fibroblast growth factor receptor 1)
- FOXD2 (forkhead box D2)
- FOXO4 (forkhead box O4)
- GAPDH (glyceraldehyde-3-phosphate dehydrogenase)
- GBP2 (guanylate binding protein 2)
- GFI1B (growth factor independent 1B transcriptional repressor)
- HADHB (hydroxyacyl-CoA dehydrogenase trifunctional multienzyme complex subunit beta)
- HAND2 (heart and neural crest derivatives expressed 2)
- HESX1 (HESX homeobox 1)
- HFE (homeostatic iron regulator)
- HGFAC (HGF activator)
- HLA-DPA1 (major histocompatibility complex, class II, DP alpha 1)
- HNRNPH2 (heterogeneous nuclear ribonucleoprotein H2)
- JPT2 (Jupiter microtubule associated homolog 2)
- LBR (lamin B receptor)
- LPGAT1 (lysophosphatidylglycerol acyltransferase 1)
- MELK (maternal embryonic leucine zipper kinase)
- MISP (mitotic spindle positioning)
- NGRN (neugrin, neurite outgrowth associated)
- NIPSNAP1 (nipsnap homolog 1)
- NRAS (NRAS proto-oncogene, GTPase)
- NTRK2 (neurotrophic receptor tyrosine kinase 2)
- PAK6 (p21 (RAC1) activated kinase 6)
- PIK3C2B (phosphatidylinositol-4-phosphate 3-kinase catalytic subunit type 2 beta)
- PIK3R4 (phosphoinositide-3-kinase regulatory subunit 4)
- PLSCR1 (phospholipid scramblase 1)
- POLD4 (DNA polymerase delta 4, accessory subunit)
- PRB1 (proline rich protein BstNI subfamily 1)
- PSMG1 (proteasome assembly chaperone 1)
- PTK2B (protein tyrosine kinase 2 beta)
- PUM2 (pumilio RNA binding family member 2)
- RAB11B (RAB11B, member RAS oncogene family)
- RAB4A (RAB4A, member RAS oncogene family)
- RAI14 (retinoic acid induced 14)
- RSU1 (Ras suppressor protein 1)
- RXYLT1 (ribitol xylosyltransferase 1)
- SFN (stratifin)
- SNHG20 (small nucleolar RNA host gene 20)
- SUGCT (succinyl-CoA:glutarate-CoA transferase)
- TMCO1 (transmembrane and coiled-coil domains 1)
- TP53BP1 (tumor protein p53 binding protein 1)
- TSPAN3 (tetraspanin 3)
- TSPAN6 (tetraspanin 6)
- USP14 (ubiquitin specific peptidase 14)
- XPNPEP3 (X-prolyl aminopeptidase 3)

Gene set: CPC018 A549 24H-cymarin-10.0
